LJP005 HT29 24H-CGP-60474-0.12
Homo sapiens, Enrichr library LINCS L1000 Chem Pert

Set type: genes differentially expressed after treatment with a drug or compound
Resource: https://clue.io/

Up-regulated or higher (58):
- ANKRD10 (ankyrin repeat domain 10)
- DKK1 (dickkopf Wnt signaling pathway inhibitor 1)
- SFTPB (surfactant protein B)
- SPTLC2 (serine palmitoyltransferase long chain base subunit 2)
- SPINK1 (serine peptidase inhibitor Kazal type 1)
- H2BC12 (H2B clustered histone 12)
- TSPAN4 (tetraspanin 4)
- TIAM1 (TIAM Rac1 associated GEF 1)
- MMP7 (matrix metallopeptidase 7)
- SNAI2 (snail family transcriptional repressor 2)
- UBE2L6 (ubiquitin conjugating enzyme E2 L6)
- ENO2 (enolase 2)
- BAG3 (BAG cochaperone 3)
- GNPDA1 (glucosamine-6-phosphate deaminase 1)
- RGS10 (regulator of G protein signaling 10)
- FOLR1 (folate receptor alpha)
- RHOB (ras homolog family member B)
- RAMP1 (receptor activity modifying protein 1)
- PALLD (palladin, cytoskeletal associated protein)
- CDK5R1 (cyclin dependent kinase 5 regulatory subunit 1)
- MYH11 (myosin heavy chain 11)
- LEF1 (lymphoid enhancer binding factor 1)
- CD163 (CD163 molecule)
- SAT1 (spermidine/spermine N1-acetyltransferase 1)
- PGC (progastricsin)
- TWIST1 (twist family bHLH transcription factor 1)
- BTG3 (BTG anti-proliferation factor 3)
- HMOX1 (heme oxygenase 1)
- MFAP5 (microfibril associated protein 5)
- RAB4A (RAB4A, member RAS oncogene family)
- LMO3 (LIM domain only 3)
- CXCL14 (C-X-C motif chemokine ligand 14)
- AKAP12 (A-kinase anchoring protein 12)
- IER5 (immediate early response 5)
- HEBP1 (heme binding protein 1)
- EIF4B (eukaryotic translation initiation factor 4B)
- FAS (Fas cell surface death receptor)
- SOX4 (SRY-box transcription factor 4)
- EMX2 (empty spiracles homeobox 2)
- RSL1D1 (ribosomal L1 domain containing 1)
- GATA3 (GATA binding protein 3)
- TBX2 (T-box transcription factor 2)
- H2BC7 (H2B clustered histone 7)
- SUGCT (succinyl-CoA:glutarate-CoA transferase)
- MOXD1 (monooxygenase DBH like 1)
- RXYLT1 (ribitol xylosyltransferase 1)
- SYT1 (synaptotagmin 1)
- IGFBP2 (insulin like growth factor binding protein 2)
- ACTA2 (actin alpha 2, smooth muscle)
- H2BC12L (H2B clustered histone 12 like)
- HSPA1A (heat shock protein family A (Hsp70) member 1A)
- PRKACB (protein kinase cAMP-activated catalytic subunit beta)
- TRAPPC6A (trafficking protein particle complex subunit 6A)
- PTPRK (protein tyrosine phosphatase receptor type K)
- WIF1 (Wnt inhibitory factor 1)
- ACTG2 (actin gamma 2, smooth muscle)
- DNAJB1 (DnaJ heat shock protein family (Hsp40) member B1)
- PMP22 (peripheral myelin protein 22)

Down-regulated or lower (78):
IDO1, SLC16A7, ANP32E, OLFM4, NID2, CHMP4A, LANCL2, TCF4, STS, SC5D, AZGP1, ALOX5, NRN1, DEFB1, MAL, H4C3, SERPINA1, FBN1, CCND2, ANXA3, PSMC2, PRKAR2B, MAGEA3, SGMS1, SGCB,
ARG1, CEACAM1, LCN2, NR4A1, S100A9, ID2, ACTA1, VTCN1, IRS1, CD24, COX7B, TACSTD2, EFNB2, ANK3, PSMA2, APOD, SPP1, CAV2, NOTCH2NLA, THY1, JCHAIN, IGHM, ANXA1, NR4A2, LGR4,
ATF5, BNIP3L, TCFL5, UCP2, PEG10, NEFH, PLAAT4, SOX10, S100A12, S100A1, HBD, GTPBP8, LGALS3, SRGN, DLK1, IER3, COBL, ST3GAL6, UGP2, HBB, DPYD, SCGB1D2, PLAAT3, HAL, AQP3,
NR3C1, COL5A2, SCGB2A2
